Organism: Homo sapiens
Source: Harmonizome dataset LINCS L1000 CMAP Chemical Perturbation Consensus Signatures
Set type: small molecule perturbation
Association: gene-small molecule associations by differential expression of gene following small molecule perturbation
Measurement: gene expression by L1000 assay

Increased expression (220):
ZMYM1, CLIC2, MSH3, CASP6, MSRA, MRPS15, SLC13A1, XPNPEP2, DBF4B, NAT8B, NYX, CKAP2, SPIN2A, YARS2, SLC17A1, AOAH, LARS1, TRMT2B, HMGB3, TNFSF10, SLC5A12, VCAM1, UNG, MATK, LRRC37A3,
TMEM106C, SUOX, ADAP2, MYO1F, ACE2, RNF125, DDO, LEPROT, NUP43, GLYAT, CHEK2, DSN1, ASPA, HFE, FBXO5, POP4, GTPBP8, PBLD, RALGPS2, SLC22A6, ZBTB20, NDN, ATAD5, ZBED8, ARMC8,
CSTF1, KIF20A, ADRB2, CEACAM3, PLEK, ASB8, SPATS2, MICU2, S100PBP, ATP8B4, KIAA1614, ZNF611, GIPC2, COX7C, HOXA5, PART1, FAABTP, ACSF2, HOXA7, GABRA4, FEN1, NUP42, WDR76, NOX4, NKG7,
COX16, TTTY15, MRPL22, TAOK1, PVT1, FASLG, ABCB1, MAP2K7, NUDT7, RPL23AP32, GIMAP4, PRIM1, COPS3, NSL1, PPT1, NUSAP1, MYCT1, CDC7, GPR157, AURKA, IFNAR1, MUC3A, RMND1, TTC38, TCEAL1,
KIAA0319L, TEFM, SLC22A11, LINC02249, ANGEL2, SLC22A2, ESR2, KIF11, ETV7, STX8, PARP8, SELE, ERI2, EXO5, CUBN, PLA2R1, MAT2B, GINS2, NOL11, PYROXD1, SLC22A13, NDUFA9, ZNF76, SMC2, TSPAN12,
RRM2, CXCL6, CDC23, TMBIM4, METTL4, GTF2H3, DEFA5, PIN4, CEP295, PAFAH2, ZNF362, TLR3, DENND2D, SLC12A3, MFSD11, VPS33A, ELP6, KHDRBS3, ZNF484, PRKACG, ADAM30, ZMPSTE24, TCIM, HMGN3, P2RY6,
ABHD18, POLD3, NPHS1, SLC6A12, CSF2RB, FPGT, CCNE2, GSTCD, GZMA, SPATA6, TNFSF15, KIF15, GSPT2, KIF20B, TH, C1orf54, NPHS2, SFI1, NDUFAF7, C5orf15, ARVCF, INHA, G6PC1, ULK2, MGAT4A,
PPP1R12B, TUBD1, BUB1, TMEM11, SLC12A1, CDKN2C, QTMAN, RPRM, CLOCK, ZKSCAN3, BNC2, SLC2A4, EN2, EPB41L3, HOXA4, GCA, KARS1, RNASEH2B, EXOG, BRME1, MAPK13, CCNJL, GUSBP3, CEP152, KCNMB4,
SUZ12, EPHA5, GINS3, AMACR, CEP112, OTULINL, VDAC3, TSKS, SLC13A3, UMOD, GGTLC1, GATC, UBQLN4, SNX29, TASOR, RBBP7, BAZ2B, QPCT, DSTYK, IMPACT

Decreased expression (177):
DDIT4, PDIA5, DOK4, TMBIM1, PLK3, STK24, SERTAD2, USP20, ELL, PER1, TRAK1, MAVS, CEBPB, UGP2, TXNRD1, SERTAD3, PLXNA2, EMP1, NOTCH3, GFPT1, PITPNA, EPHB6, AKR1B10, ADCY2, PDXDC1,
SHMT2, OXSR1, SLC3A2, KDM5B, MSX1, C11orf24, ARHGEF2, MARK2, PITPNM1, JAG1, GATAD2A, PLEC, TICAM1, HSPA5, PRSS1, PRSS3, SMOX, NSMF, NAB2, BHLHE40, AMPD2, GPR35, HTRA2, RAD9A, PLEKHM2,
EFNB3, PLEKHA6, INHBA, PDIA4, CBS, TFG, LEF1, MAD1L1, DUSP2, PRNP, GAB2, PFKP, AKAP17A, SEC24B, XBP1, P4HA2, TRIB3, CD99, SLC9D1, HK1, HDAC4, AHSA1, CDA, NR0B2, SPATA2L,
SLC43A3, HSP90B1, SEC23IP, ATP13A2, SLPI, SEC14L1, PEA15, CCR7, CLCN6, CARS1, MEN1, MAN2B1, PGD, AKAP13, ZNF783, NADK, MXD1, TMEM151B, RALGDS, SYNE3, ATRN, AKR1C1, ABCC1, AAMP, WDR1,
MAP1A, ASPH, CASK, GLRX, SLC29A2, SLC7A5, CRIP2, SERPINB5, AARS1, LMCD1, CDK5R1, MANF, P4HB, KDM5C, CDK9, INPP1, NFKBIE, SERPINE1, UPF1, LAMP1, CDK2AP2, RRP12, MCL1, TSC22D3, TMEM127,
ZZEF1, AKR1C2, KCNG1, GORASP1, TSEN34, TRPV2, WIZ, RNF31, PSAP, EIF4EBP1, TJP1, MYO10, CBX6, RGP1, SPTLC2, MICAL2, PKM, AP2A2, TALDO1, SBF1, F5, FOSL2, FLNA, PPP1R15A, DVL1,
ELOVL2, NUDC, GRB14, TM4SF4, WASF2, ARHGEF18, NFE2L1, NAMPT, RGS10, B4GALT1, ZNF444, SLC2A1, CRELD2, CCDC92, AKAP9, HERPUD1, KCTD5, HSP90AB1, FNDC3A, COLGALT1, RELA, SH3BP5, LSS, SLC36A1, UBE2S,
PDE4DIP, HSPA6

Set: BRD-K14813771
